CPC001 VCAP 6H-pd 166793-10.0
Homo sapiens, Enrichr library LINCS L1000 Chem Pert

Set type: genes differentially expressed after treatment with a drug or compound
Resource: https://clue.io/

Up-regulated or higher (5):
ARID4B, CCDC144A, ITGB1BP1, RRP1B, ZXDC

Down-regulated or lower (4):
- BGN (biglycan)
- ARHGAP35 (Rho GTPase activating protein 35)
- HCG4B (HLA complex group 4B)
- ARHGEF2 (Rho/Rac guanine nucleotide exchange factor 2)
